Doxapram-2 mg/kg in Saline-Rat-Liver-5d
Rattus norvegicus, Enrichr library DrugMatrix

Set type: genes differentially expressed in rat or human cells and tissues after a compound
Resource: https://ntp.niehs.nih.gov/drugmatrix/

Up-regulated or higher (328):
A2m Abcb11 Abhd2 Acss2 Acta2 Auh Aif1 Ankrd13c Anxa1 Ap2m1 Apoa2 Apoe Arhgdib Arl6ip5 Asgr1 Aspg Atf3 Atp5f1c Atp5mc2 Atp5mf Atp6v0b Atp6v1f Brk1 Bsg Btg2
C1qa C1qb C1qc C1s C2 C3 C4bpa C4bpb C5h1orf210 C5l1 C9 Calm2 Capg Ccl2 Ccl22 Ccl5 Ccl6 Cct2 Cd302 Cd53 Cd63 Cd74 Cdc50a Cdh1 Cebpd
Cept1 Cfl1 Chchd3 Churc1 Clec4a3 Clic2 Clu Cmpk1 Cnp Commd6 Comt Cope Cotl1 Cox5a Cox7b Coxfa4l3 Cp Csrp1 Cstb Cth Ctla2a Ctss Ctsz Cxcl1 Cxcl9
Cyp2c22 Cyp2c6 Cyp7a1 Dcn Dnajc3 Dnase1l3 Dnpep Dstn Dusp11 Echdc2 Lbp Emc3 Ephx2 Erap1 Erlin1 Exosc4 Fabp2 Fahd2a Fbxo22 Fbxw5 Fcgr1a Fcgr3a Fcnb Fgb Fgf9
Fkbp11 Flna Fth1 G3bp2 Gck Glod5 Glul Gmfg Gngt2 Gnmt Gnpnat1 Gpnmb Grpel1 Gsta2 Hck Hebp1 Hikeshi Hmox1 Hnrnpm Hopx Hp Hprt1 Hsd17b10 Hsd17b6 Hspa5
Iah1 Idi1 Ifi35 Ifngr1 Ifrd1 Il1b Irf1 Irf7 Isyna1 Itih4 Itm2c Jak3 Kdelr2 Klf6 Pnp Krcc1 Lamtor2 Lcn2 Lcp1 Ldhal1 Lgals3bp LOC100910973 LOC120101643 LOC690768 Lsm5
Ltap1 Ly86 Lypla1 Lyve1 Lyz2 Macroh2a1 Mbl1 Mgmt Mgst1 Mpc1 Mrpl15 Mrpl17 Mrpl32 Mrpl9 Mrps23 Mrps33 Mrps7 Mvd Nae1 Nap1l4 Ndufb8 Ndufs2 Nedd8 Nek7 Nfe2l2
Nlgn2 Nme2 Npc2 Npm1 Nr1h3 Nubp1 Oas1k Orm1 Os9 Ostf1 Pcolce Pdcd6ip Pdia3 Pdia5 Pdk4 Pfdn5 Pla1a Plaat3 Plac8 Pnrc1 Polr2g Popdc2 Ppp1ca Prdx2 Prdx4
Psma2 Psma5 Psma6 Psmb10 Psmb3 Psmb4 Psmb7 Psmb9 Psmc2 Psme1 Psme2 Ptpn18 Ptpn6 Pts Rab11a Rack1 Ran Rbis Rbp1 RGD1309362 RGD1561181 RGD1564906 RGD1565157 Rhoc Ripk3
Rnaset2 Rnf139 Rpl10 Rpl12 Rpl13a Rpl23 Rpl29 Rpl32 Rpl35a Rpl39 Rps10 Rps15 Rps17 Rps20 Rps3a Rps5 Rps7-ps20 Rps8 Rpsa Rrm1 RT1-Da RT1-DMa RT1-DMb S100a16 S100a4
S100a9 Sar1b Sdf2l1 Sec11c Selenof Selenoh Selenow Serpina10 Serpina3n Serpina7 Serpinb9 Serping1 Sh3bgrl3 Shisa5 Skap2 Slpi Snrpel1 Snx5 Sod2 Srd5a1 Srd5a2 Srgn Srsf11 Ssr2 Stat1
Stk10 Stmn1 Sub1 SULT1C1 Sult1e1 Tacr1 Tagln2 Tap1 Tarbp2 Tbca Tfrc Tgm2 Tgoln2 Timm10 Timm8a1 Tmed7 Tmem11 Tmem14c Tmem176a Tmem208 Tmem223 Tmem256 Tmem50a Tmem97 Tor1aip1
Tpd52l2 Tsc22d1 Tspan12 Tuba1b Txn1 Txndc12 Tyrobp Uba2 Ube2l6 Ubl3 Ugt2b15 Unc93b1 Upb1 Upp1 Uqcc2 Uqcrc2 Uqcrh Use1 Usp18 Vdac3 Vim Vps29 Vrk3 Yipf1 Yrdc
Zfp36l1 Zfp36l2 Zfp638

Down-regulated or lower (272):
Abcc6, Abhd14b, Acaa1b, Acaa2, Acadm, Acadvl, Acat1, Acox1, Acox2, Adh1c, Adtrp, Ahcy, Ak3, Akr1a1, Akr1c14, Akr1d1, Akr7a3, Alb, Aldh3a2, Amfr, Ang, Aox1, Apcs, Apoa1, Apoa5,
Apoc1, Arg1, Atp5f1a, Atp5f1d, Atp5mc1, Atp5mc3, Atp5pb, Atp5po, Avpr1a, Azgp1, Baat, Bckdhb, Bkgd, Bzw1, C13h1orf115, C1h19orf12, Ca3, Cavin3, Cbs, Ccdc47, Cdip1, Cela1, Ces1c, Ces1e, Cfi,
Cideb, Cisd1, Cldn3, Clp1, Coa5, Copz1, Cpb2, Cpn1, Cpq, Cpt1a, Creg1, Crot, Csad, Csde1, Ctdsp1, Ctsc, Cxxc5, Cyb5a, Cycs, Cyp1a2, Cyp2a2, Cyp2c11, Cyp2e1, Cyp3a18, Cyp3a23-3a1,
Cyp4f6, Cyp51, Dab2ip, Dcaf4, Ddc, Dgat2, Dhrs3, Dhtkd1, Dlc1, Dmgdh, Dpp4, Dpys, Ebp, Echs1, Eef2, Enpp2, Esd, Ethe1, F5, Fabp1, Fabp7, Fads1, Fasn, Fbp1, Fbxo9,
Fetub, Fmo1, Ftcd, Furin, Fyttd1, G0s2, G6pc1, Gamt, Gars1, Gbe1, Gc, Gjb1, Glyatl2, Gnb1, Gne, Gstm1, Gsta3, Gstt3, Gys2, Haao, Hadh, Hal, Hao2, Hibadh, Hmgcs1, Hmgn1,
Hrg, Hsbp1, Hsd17b2, HSD3B, Hsd3b7, Hspe1, Inhbe, Insig2, Isca2, Itih3, Kdelr1, Klkb1, Kynu, Lamp2, Larp4b, Lcat, Ldha, Lman1, Lsm14a, Lypla2, Map2k5, Mat1a, Mif, Mogs, Mpnd,
Mrfap1, Mrpl30, Mrps18a, Mrps24, Mtarc1, Mtarc2, Mtch2, Napa, Ndufa3, Ndufb10, Ndufb5, Ndufs7, Nit1, Nit2, Nme1, Nme3, Nptxr, Nr2f6, Nrep, Nsdhl, Nt5e, Osgin1, Otc, Pabir1, Pah,
Papss2, Pccb, Pck1, Pemt, Pgrmc1, Pigr, Pkdcc, Pklr, Plg, Plpp3, Pole4, Polg2, Polr2i, Pon1, Ppif, Ppp1r3c, Ppp4r3a, Prkd3, Proc, Prph, Psmg1, Ptgr2, Pttg1ip, Pxmp2, Pxmp4,
Rad23b, Rarres2, Rcl1, Reln, Retsat, RGD1565889, Rida, Rmnd5a, Rnase4, Rnf10, Rpl6, Sc5d, Sccpdh, Sdhb, Sds, Selenop, Sephs2, Serp1, Serpina3c, Serpina3m, Serpind1, Sert1, Sh2b1, Slc10a1, Slc22a18,
Slc25a10, Slc27a2, Slc2a2, Slc37a4, Slc38a3, Slc6a13, Slc7a9, Slco2b1, Smim14, Smpd1, Snw1, Snx3, Sod1, Sparc, Spp2, Srsf5, Ssna1, St3gal6, Stac3, Stard10, Stau1, Stmp1, Sult2a1, Sumo3, Sypl1,
Tcp1, Tmbim6, Tmem205, Tpt1, Tram1, Trim28, Tsku, Tst, Tubb4b, Ubqln1, Ugp2, Uhrf2, Urah, Usp5, Vps4a, Vtn, Wbp1l, Wbp2, Wfdc2, Xylb, Znrf1
